Organism: Homo sapiens
Source: Harmonizome dataset LINCS L1000 CMAP Signatures of Differentially Expressed Genes for Small Molecules
Set type: small molecule perturbation
Association: gene-small molecule associations by differential expression of gene following small molecule perturbation
Measurement: gene expression by L1000 assay

Increased expression (55):
- 1060P11.3
- ADAM10 (ADAM metallopeptidase domain 10)
- AKR1C1 (aldo-keto reductase family 1 member C1)
- AKR1C2 (aldo-keto reductase family 1 member C2)
- ALCAM (activated leukocyte cell adhesion molecule)
- ANKRD10 (ankyrin repeat domain 10)
- ARL6IP5 (ARF like GTPase 6 interacting protein 5)
- ASPN (asporin)
- BCHE (butyrylcholinesterase)
- BEX1 (brain expressed X-linked 1)
- BLNK (B cell linker)
- CES1 (carboxylesterase 1)
- CHRDL1 (chordin like 1)
- CXCL5 (C-X-C motif chemokine ligand 5)
- DES (desmin)
- EIF5A (eukaryotic translation initiation factor 5A)
- FAM3C (FAM3 metabolism regulating signaling molecule C)
- FHL1 (four and a half LIM domains 1)
- FLRT2 (fibronectin leucine rich transmembrane protein 2)
- FOLR1 (folate receptor alpha)
- GMDS (GDP-mannose 4,6-dehydratase)
- GPD1L (glycerol-3-phosphate dehydrogenase 1 like)
- GPM6A (glycoprotein M6A)
- GPX1 (glutathione peroxidase 1)
- GPX3 (glutathione peroxidase 3)
- HSD17B4 (hydroxysteroid 17-beta dehydrogenase 4)
- LAPTM5 (lysosomal protein transmembrane 5)
- LMO3 (LIM domain only 3)
- LPAR2 (lysophosphatidic acid receptor 2)
- LTBP3 (latent transforming growth factor beta binding protein 3)
- MAGED1 (MAGE family member D1)
- MAOA (monoamine oxidase A)
- MEF2C (myocyte enhancer factor 2C)
- MGP (matrix Gla protein)
- MYO6 (myosin VI)
- NGRN (neugrin, neurite outgrowth associated)
- PCP4 (Purkinje cell protein 4)
- PLA2G2A (phospholipase A2 group IIA)
- PLD3 (phospholipase D family member 3)
- PRKCI (protein kinase C iota)
- PRKCZ (protein kinase C zeta)
- PTPRD (protein tyrosine phosphatase receptor type D)
- RPL31 (ribosomal protein L31)
- SCD (stearoyl-CoA desaturase)
- SFTPB (surfactant protein B)
- SLC26A2 (solute carrier family 26 member 2)
- SPP1 (secreted phosphoprotein 1)
- TFPI2 (tissue factor pathway inhibitor 2)
- THBS4 (thrombospondin 4)
- TNNT1 (troponin T1, slow skeletal type)
- TSPAN12 (tetraspanin 12)
- TSPAN13 (tetraspanin 13)
- TSPAN8 (tetraspanin 8)
- WWTR1 (WW domain containing transcription regulator 1)
- XIST (X inactive specific transcript)

Decreased expression (113):
ADM, ARID5B, ARL4C, ATF1, ATF3, AURKA, AXIN1, BAMBI, BCL10, BTG1, CA2, CALML3, CAMK2N1, CBR3, CCDC59, CCNE2, CCR7, CDC25A, CDCA4, CDKN1A, CEBPB, CEBPZ, CHIC2, CITED2, COIL,
DDIT3, DDIT4, DDX3Y, DENND1B, DNAJB1, DNAJB9, DUSP2, DUSP5, DUSP6, EGR2, EIF4A1, EIF5, FBXL14, FKBP4, FOSL1, GADD45A, GARRE1, GATA3, GCH1, GEM, HERPUD1, HES1, HIC2, HILPDA, HMGCS1,
HMOX1, HSPA1A, HSPA2, IER2, IER3, IER5, IGKV4-1, IL7R, INSIG1, ISG20L2, JUN, KCNJ2, KDM5D, KLF10, KLF11, KLF6, KLHL21, KRT6B, LAMA3, LEF1, MAFF, MAT2A, MCL1, MTERF3, MYC,
NCK1, NFIL3, NFKBIA, NGDN, PELO, PHLDA1, PHLDA2, PLAGL2, PLPP3, PMAIP1, RCAN1, RHOB, SAP30, SCML1, SERTAD2, SGK1, SIRT3, SLC2A3, SLC38A2, SMAGP, SNRK, TAF1A, TBP, TBX3, TFAP2A,
TFAP2C, TGIF1, TOB2, TRBC1, VEGFA, WEE1, XBP1, YRDC, ZFAND5, ZFP36, ZFP36L1, ZFP36L2, ZNF200

Gene set: BRD-K88573743_A443654_HS578T_3_h_1.11_um
